Set: CPC006 NOMO1 6H-BRD-K12184916-0.63
Species: Homo sapiens
Database: Enrichr library LINCS L1000 Chem Pert
Set type: genes differentially expressed after treatment with a drug or compound
Resource: https://clue.io/

Up-regulated or higher (72):
- ALMS1 (ALMS1 centrosome and basal body associated protein)
- AP3S2 (adaptor related protein complex 3 subunit sigma 2)
- APIP (APAF1 interacting protein)
- APOOL (apolipoprotein O like)
- AQP8 (aquaporin 8)
- ARFGAP1 (ARF GTPase activating protein 1)
- ARSD (arylsulfatase D)
- ATXN10 (ataxin 10)
- BEX4 (brain expressed X-linked 4)
- BRWD1 (bromodomain and WD repeat domain containing 1)
- CCL25 (C-C motif chemokine ligand 25)
- CCND1 (cyclin D1)
- CD8B (CD8 subunit beta)
- CDK13 (cyclin dependent kinase 13)
- CEP76 (centrosomal protein 76)
- CLCA2 (chloride channel accessory 2)
- CLCNKB (chloride voltage-gated channel Kb)
- CMPK1 (cytidine/uridine monophosphate kinase 1)
- CPD (carboxypeptidase D)
- CPNE3 (copine 3)
- CYP2E1 (cytochrome P450 family 2 subfamily E member 1)
- CYTH1 (cytohesin 1)
- DCAF6 (DDB1 and CUL4 associated factor 6)
- EFNB2 (ephrin B2)
- EI24 (EI24 autophagy associated transmembrane protein)
- ELK1 (ETS transcription factor ELK1)
- FAM234B (family with sequence similarity 234 member B)
- FYN (FYN proto-oncogene, Src family tyrosine kinase)
- GLI2 (GLI family zinc finger 2)
- GNG5 (G protein subunit gamma 5)
- GYS1 (glycogen synthase 1)
- HAX1 (HCLS1 associated protein X-1)
- HBB (hemoglobin subunit beta)
- HDGFL3 (HDGF like 3)
- HFE (homeostatic iron regulator)
- HNRNPA3 (heterogeneous nuclear ribonucleoprotein A3)
- IFT81 (intraflagellar transport 81)
- IL13RA1 (interleukin 13 receptor subunit alpha 1)
- IMPG2 (interphotoreceptor matrix proteoglycan 2)
- IRS4 (insulin receptor substrate 4)
- ITGA8 (integrin subunit alpha 8)
- KAZN (kazrin, periplakin interacting protein)
- KCNQ1 (potassium voltage-gated channel subfamily Q member 1)
- KDM4A (lysine demethylase 4A)
- KIAA0509
- KIF18B (kinesin family member 18B)
- MPC2 (mitochondrial pyruvate carrier 2)
- MST1R (macrophage stimulating 1 receptor)
- MYO10 (myosin X)
- NET1 (neuroepithelial cell transforming 1)
- NOSIP (nitric oxide synthase interacting protein)
- NPTN (neuroplastin)
- NQO2 (N-ribosyldihydronicotinamide:quinone dehydrogenase 2)
- NR0B1 (nuclear receptor subfamily 0 group B member 1)
- NR0B2 (nuclear receptor subfamily 0 group B member 2)
- PDE4DIP (phosphodiesterase 4D interacting protein)
- PLPBP (pyridoxal phosphate binding protein)
- PLXND1 (plexin D1)
- PPFIBP2 (PPFIB scaffold protein 2)
- PPIA (peptidylprolyl isomerase A)
- PPP2R5D (protein phosphatase 2 regulatory subunit B'delta)
- PRPF18 (pre-mRNA processing factor 18)
- RAD50 (RAD50 double strand break repair protein)
- SCRN1 (secernin 1)
- SHTN1 (shootin 1)
- SMC1A (structural maintenance of chromosomes 1A)
- SOX11 (SRY-box transcription factor 11)
- SYNRG (synergin gamma)
- TAPBPL (TAP binding protein like)
- TCF12 (transcription factor 12)
- TJAP1 (tight junction associated protein 1)
- TLCD3A (TLC domain containing 3A)

Down-regulated or lower (74):
- GJA8 (gap junction protein alpha 8)
- OLFML2B (olfactomedin like 2B)
- ME2 (malic enzyme 2)
- ACBD3 (acyl-CoA binding domain containing 3)
- EPS15 (epidermal growth factor receptor pathway substrate 15)
- PFKL (phosphofructokinase, liver type)
- HSPH1 (heat shock protein family H (Hsp110) member 1)
- EXOC2 (exocyst complex component 2)
- EMILIN1 (elastin microfibril interfacer 1)
- CACNA1I (calcium voltage-gated channel subunit alpha1 I)
- PTPRCAP (protein tyrosine phosphatase receptor type C associated protein)
- CNOT4 (CCR4-NOT transcription complex subunit 4)
- ETV6 (ETS variant transcription factor 6)
- ERAL1 (Era like 12S mitochondrial rRNA chaperone 1)
- PSIP1 (PC4 and SRSF1 interacting protein 1)
- NT5DC2 (5'-nucleotidase domain containing 2)
- CDC14A (cell division cycle 14A)
- CHAT (choline O-acetyltransferase)
- ADAM3A (ADAM metallopeptidase domain 3A (pseudogene))
- AHCYL2 (adenosylhomocysteinase like 2)
- SMC4 (structural maintenance of chromosomes 4)
- DNTTIP2 (deoxynucleotidyltransferase terminal interacting protein 2)
- DR1 (down-regulator of transcription 1)
- CHMP6 (charged multivesicular body protein 6)
- DCAF8 (DDB1 and CUL4 associated factor 8)
- SLC35F6 (solute carrier family 35 member F6)
- FAM215A (family with sequence similarity 215 member A)
- GNPDA1 (glucosamine-6-phosphate deaminase 1)
- MELK (maternal embryonic leucine zipper kinase)
- HFE (homeostatic iron regulator)
- ZNF586 (zinc finger protein 586)
- F7 (coagulation factor VII)
- CA12 (carbonic anhydrase 12)
- ACSL5 (acyl-CoA synthetase long chain family member 5)
- EED (embryonic ectoderm development)
- SIRAL2 (SIR2 antiphage like 2)
- WASHC3 (WASH complex subunit 3)
- CLINT1 (clathrin interactor 1)
- CEACAM3 (CEA cell adhesion molecule 3)
- ATP6V1D (ATPase H+ transporting V1 subunit D)
- IGHM (immunoglobulin heavy constant mu)
- AMZ2 (archaelysin family metallopeptidase 2)
- CENPS (centromere protein S)
- PTK2 (protein tyrosine kinase 2)
- CDH2 (cadherin 2)
- ARL1 (ARF like GTPase 1)
- ITGB4 (integrin subunit beta 4)
- ADCK2 (aarF domain containing kinase 2)
- EPB41L1 (erythrocyte membrane protein band 4.1 like 1)
- ARHGAP35 (Rho GTPase activating protein 35)
- DBP (D-box binding PAR bZIP transcription factor)
- EML3 (EMAP like 3)
- CASQ2 (calsequestrin 2)
- UBE3C (ubiquitin protein ligase E3C)
- CENPC (centromere protein C)
- GUCY1A2 (guanylate cyclase 1 soluble subunit alpha 2)
- HAND2 (heart and neural crest derivatives expressed 2)
- ARIH2 (ariadne RBR E3 ubiquitin protein ligase 2)
- BIRC3 (baculoviral IAP repeat containing 3)
- ASF1A (anti-silencing function 1A histone chaperone)
- CTAG2 (cancer/testis antigen 2)
- TNIP1 (TNFAIP3 interacting protein 1)
- CD86 (CD86 molecule)
- TMA7 (translation machinery associated 7 homolog)
- AKAP13 (A-kinase anchoring protein 13)
- ASS1 (argininosuccinate synthase 1)
- FAM131B (family with sequence similarity 131 member B)
- ASPH (aspartate beta-hydroxylase)
- CDC16 (cell division cycle 16)
- CLSTN1 (calsyntenin 1)
- CSF2RA (colony stimulating factor 2 receptor subunit alpha)
- SESN1 (sestrin 1)
- TICAM1 (TIR domain containing adaptor molecule 1)
- BSPRY (B-box and SPRY domain containing)
